Gene set: CPC006 SW620 6H-BRD-K05649647-20.0
Species: Homo sapiens
Database: Enrichr library LINCS L1000 Chem Pert
Set type: genes differentially expressed after treatment with a drug or compound
Resource: https://clue.io/

Up-regulated or higher (61):
AAMDC, ADH5, ALG12, ANGEL2, AP1S1, ARPC2, ASMT, ASRGL1, ATP11B, ATP2B1, ATP8A1, B9D2, BTF3P11, C5, CARD10, CCDC106, CCL25, CDC14B, CDH3, CEP72, CEP76, COQ8A, CPD, CTSE, DNAH3,
DNAH9, DYNC2LI1, EDA, EDEM1, EIF5A, ENPP1, ERLIN1, FAM149B1, FBXO9, FERMT2, FRMPD1, FRS3, GABBR2, GRID2, GUF1, GZMA, HINT1, HLA-DRA, HSD17B11, IL22RA1, JUN, KCNMA1, MAIP1, MPZL1, MRPS16,
MSX1, PIN1, PPP1R14B, PPP2R5D, PTPN22, RPA2, SLC27A3, TMEM230, VEGFA, XK, ZNF329

Down-regulated or lower (15):
PMP22, ABCD1, MAPK13, CDH17, ASPH, EPS8, DKC1, GRM1, ANAPC5, HROB, MCOLN1, ADCY2, NPBWR2, CCL22, ARID5B
